Gene list: BRD-U64521890_XMD16-144_SKBR3_24_h_1.11_um
Species: Homo sapiens
Database: Harmonizome dataset LINCS L1000 CMAP Signatures of Differentially Expressed Genes for Small Molecules
Set type: small molecule perturbation
Association: gene-small molecule associations by differential expression of gene following small molecule perturbation
Measurement: gene expression by L1000 assay

Increased expression (54):
- CEMIP2 (cell migration inducing hyaluronidase 2)
- BASP1 (brain abundant membrane attached signal protein 1)
- EDNRB (endothelin receptor type B)
- CDH11 (cadherin 11)
- CEBPA (CCAAT enhancer binding protein alpha)
- MAP7 (microtubule associated protein 7)
- SFTPC (surfactant protein C)
- SFTPA2 (surfactant protein A2)
- TBX2 (T-box transcription factor 2)
- SORT1 (sortilin 1)
- NR2F2 (nuclear receptor subfamily 2 group F member 2)
- DAB2 (DAB adaptor protein 2)
- AURKA (aurora kinase A)
- SRGN (serglycin)
- ALDOC (aldolase, fructose-bisphosphate C)
- MOXD1 (monooxygenase DBH like 1)
- CD36 (CD36 molecule (CD36 blood group))
- SLC5A3 (solute carrier family 5 member 3)
- AKAP8L (A-kinase anchoring protein 8 like)
- TBX3 (T-box transcription factor 3)
- HOXC6 (homeobox C6)
- CENPA (centromere protein A)
- PDZRN3 (PDZ domain containing ring finger 3)
- AQP3 (aquaporin 3 (Gill blood group))
- CPS1 (carbamoyl-phosphate synthase 1)
- GPM6B (glycoprotein M6B)
- HOPX (HOP homeobox)
- KDM3A (lysine demethylase 3A)
- EFNB2 (ephrin B2)
- IFI44L (interferon induced protein 44 like)
- 1060P11.3
- SPINK2 (serine peptidase inhibitor Kazal type 2)
- TBC1D31 (TBC1 domain family member 31)
- KIF20A (kinesin family member 20A)
- PYGL (glycogen phosphorylase L)
- DLGAP5 (DLG associated protein 5)
- TOX3 (TOX high mobility group box family member 3)
- CBLB (Cbl proto-oncogene B)
- SLC16A6 (solute carrier family 16 member 6)
- TMEM158 (transmembrane protein 158)
- SH3BP5 (SH3 domain binding protein 5)
- DAAM2 (dishevelled associated activator of morphogenesis 2)
- TCEAL9 (transcription elongation factor A like 9)
- H2AC25 (H2A clustered histone 25)
- PLEKHA5 (pleckstrin homology domain containing A5)
- BEX3 (brain expressed X-linked 3)
- CTBP2 (C-terminal binding protein 2)
- OSR2 (odd-skipped related transciption factor 2)
- GAS2L1 (growth arrest specific 2 like 1)
- CENPE (centromere protein E)
- MAGED1 (MAGE family member D1)
- IFI6 (interferon alpha inducible protein 6)
- SPARC (secreted protein acidic and cysteine rich)
- RAMP1 (receptor activity modifying protein 1)

Decreased expression (92):
PSMB8 CASP10 ALDH3A1 PLAC8 HLF ANXA3 CCN1 EFEMP1 STK32B PLAAT4 RBP4 CCN2 G0S2 FAS C3 KRT19 AKR1B10 PRKCD GRIA2 CFI XIST ASNS GALNT12 IRF1 CHST15
MGP PNMA2 TACSTD2 SFN RND3 LCN2 AZGP1 CLDN1 CAV2 MXRA5 MEIS2 RCAN1 FHL2 IL32 TNFRSF12A ITM2A IFRD2 MUC1 WFDC2 NIBAN1 SYNGR3 SOX4 KRT13 SERPINE1 KRT4
CAMK2N1 NELL2 FTH1 AUTS2 CAPN1 FLNB CCL20 CD24 DHRS3 B4GALT5 OLFM4 VTCN1 ATF3 PENK NME4 MUC16 BIRC3 TSPAN4 ZBED2 EIF5A KRT18 PIP NR2F6 GPX3 TF
KRT7 TFPI2 ALDH1A3 BANF1 CD59 TCIM AKR1C2 CLU CFB TRIM29 KRT8 GHR CHRDL1 HCAR3 ANXA1 VGLL1 TCF4
